Cell-essential genes from a targeted transcription factor screen in CFPAC-1
Homo sapiens, BioGRID ORCS

this is not a genome-wide screen; the authors screened a targeted kinase domain library in AML versus non-AML cells

Cells: CFPAC-1 (Pancreatic Ductal Adenocarcinoma Cell Line)
Setup: Timecourse, 12 Doublings
Phenotype: cell proliferation
Library: Human Kinase Domain-Focused CRISPR Knockout Library (CRISPRn, knockout, Cas9)
Format: Pool, negative selection
Genes scored: 479
Analysis: Log2 Fold Change (L2FC)
Hit criterion: Score.1 (CRISPR Score (CS)) < -1.5
Study: Tarumoto Y (2018), PMID 29526696

Hits (28):
- TRRAP (transformation/transcription domain associated protein): CRISPR Score (CS) -5.85
- ATR (ATR checkpoint kinase): CRISPR Score (CS) -5.77
- AURKB (aurora kinase B): CRISPR Score (CS) -5.36
- CHEK1 (checkpoint kinase 1): CRISPR Score (CS) -5.26
- PLK1 (polo like kinase 1): CRISPR Score (CS) -4.73
- CDK7 (cyclin dependent kinase 7): CRISPR Score (CS) -4.53
- CDK9 (cyclin dependent kinase 9): CRISPR Score (CS) -4.09
- VRK1 (VRK serine/threonine kinase 1): CRISPR Score (CS) -3.79
- CDK1 (cyclin dependent kinase 1): CRISPR Score (CS) -3.56
- WEE1 (WEE1 G2 checkpoint kinase): CRISPR Score (CS) -3.5
- CDK12 (cyclin dependent kinase 12): CRISPR Score (CS) -3.28
- AURKA (aurora kinase A): CRISPR Score (CS) -3.16
- TTK (TTK protein kinase): CRISPR Score (CS) -2.83
- CDC7 (cell division cycle 7): CRISPR Score (CS) -2.81
- NRBP1 (nuclear receptor binding protein 1): CRISPR Score (CS) -2.73
- PLK4 (polo like kinase 4): CRISPR Score (CS) -2.73
- PRP4K (pre-mRNA processing factor kinase PRP4K): CRISPR Score (CS) -2.62
- RIOK1 (RIO kinase 1): CRISPR Score (CS) -2.53
- WNK1 (WNK lysine deficient protein kinase 1): CRISPR Score (CS) -2.52
- CSNK1A1 (casein kinase 1 alpha 1): CRISPR Score (CS) -2.47
- PKMYT1 (protein kinase, membrane associated tyrosine/threonine 1): CRISPR Score (CS) -2.44
- RIOK2 (RIO kinase 2): CRISPR Score (CS) -2.11
- GAK (cyclin G associated kinase): CRISPR Score (CS) -1.91
- BUB1B (BUB1 mitotic checkpoint serine/threonine kinase B): CRISPR Score (CS) -1.69
- NEK1 (NIMA related kinase 1): CRISPR Score (CS) -1.67
- EGFR (epidermal growth factor receptor): CRISPR Score (CS) -1.61
- CDK2 (cyclin dependent kinase 2): CRISPR Score (CS) -1.59
- CDK11B (cyclin dependent kinase 11B): CRISPR Score (CS) -1.57
